Organism: Homo sapiens
Source: Harmonizome dataset CMAP Signatures of Differentially Expressed Genes for Small Molecules
Set type: small molecule perturbation
Association: gene-small molecule associations by differential expression of gene following small molecule perturbation
Measurement: gene expression by microarray

Increased expression (100):
RPL7 ANGEL2 CYP7B1 ZER1 SKP2 UBE3B CD7 PTP4A3 DRP2 DOHH GTPBP1 GNG3 LPIN1 FZR1 RHOT2 LPAR2 RCN3 RNF122 ATP1A3 CDC42 PSMB9 YY2 GMPR STARD3 MGAT3
FKBP8 ASAP3 AAK1 TBCD PDE4C ALDH1L1 ATP11A LMNA HSF2 SPACA9 EGF PCNX2 FLOT2 PCM1 CDC42BPA RGR NCOR2 HYAL4 INCENP CLDN17 COL8A2 PPP5C BMP2K PLCD1 TAPBP
KRT6B PLEKHF1 TMC6 DMBT1 CACNA2D2 POGZ CLDN11 TFAP2C GPM6B WSB1 HOXC4 SEL1L ACVR1B NF1 SLC20A2 NDUFAF5 ULK2 HES2 H4C5 PRELP B4GALT1 NRF1 IFT74 KCNAB1 MRM1
A4GALT DCAF11 TRA2A AURKA RAB6A HOXA7 NR2E3 HP COQ7 GRK2 PASK CES2 RUNX1 PAFAH2 PHLDB1 ABAT ASB7 H2BC14 DNAJB5 EDN1 GDPD2 ZNF197 GRM1 ZMIZ2 ARHGEF10

Decreased expression (100):
TMEM38B, ADCY7, MANEA, ARHGEF1, FAM114A2, MLYCD, PLSCR4, ITGB2, PAK3, TOR4A, WDR18, SLC37A1, NCBP3, C8ORF60, CYP27A1, MUM1, GTF3C5, SCML2, LRP5L, PHC1, STAG3, CDON, TMEM132A, CABYR, F3,
ADGRF1, WDR91, AEN, C1orf159, APH1B, APLP1, ZNF671, TAB1, CHST11, ZBTB39, MYH9, NR1H3, CRELD1, TEDC2, PIGN, ZNF34, NXPE3, CA5BP1, CBX8, RHOBTB1, CDK3, SCARA3, KYAT1, CEMIP2, ANKEF1,
EN2, CHST12, MYL12A, ARHGEF26, STIM1, MEIS1, GATA6, LINS1, RAC3, H3C8, GUF1, NBEAL2, ABHD17B, KIAA0232, LINC00339, DZANK1, GTF2I, H3C10, SCAI, STAG3L4, CENPT, CXADR, CDK9, TNFRSF11A, SETD6,
SLC29A2, TMEM209, KIF16B, RAB11FIP1, TRIM9, SUGCT, RIN1, ERF, SLC27A5, CBX7, SLC2A10, CDH7, ZNF668, CLEC10A, SNTA1, DEF6, CLN6, ACVR2B, ETAA1, SAMD9, CTDP1, MBD5, SLITRK5, SERPINB2, RESF1

Set: Prestwick-665-7380
